Organism: Homo sapiens
Source: Harmonizome dataset NIBR DRUG-seq U2OS MoA Box Gene Expression Profiles
Set type: drug perturbation
Association: gene-drug perturbation associations by differential expression of gene following drug perturbation
Measurement: gene expression by RNA-seq

Increased expression (37):
- TIMM8B (translocase of inner mitochondrial membrane 8 homolog B)
- RPL36A-HNRNPH2 (RPL36A-HNRNPH2 readthrough)
- VAPA (VAMP associated protein A)
- RPS18 (ribosomal protein S18)
- NAA10 (N-alpha-acetyltransferase 10, NatA catalytic subunit)
- MYL12B (myosin light chain 12B)
- UBB (ubiquitin B)
- MRPL13 (mitochondrial ribosomal protein L13)
- RPLP2 (ribosomal protein lateral stalk subunit P2)
- NDUFB9 (NADH:ubiquinone oxidoreductase subunit B9)
- RPL11 (ribosomal protein L11)
- MYL2 (myosin light chain 2)
- RPS16 (ribosomal protein S16)
- ROMO1 (reactive oxygen species modulator 1)
- PSMB6 (proteasome 20S subunit beta 6)
- RPS5 (ribosomal protein S5)
- NDUFB7 (NADH:ubiquinone oxidoreductase subunit B7)
- C19orf33 (chromosome 19 open reading frame 33)
- TPM2 (tropomyosin 2)
- FAHD2B (fumarylacetoacetate hydrolase domain containing 2B)
- NDUFS7 (NADH:ubiquinone oxidoreductase core subunit S7)
- DDTL (D-dopachrome tautomerase like)
- SNRPD3 (small nuclear ribonucleoprotein D3 polypeptide)
- MYL6 (myosin light chain 6)
- POLR2L (RNA polymerase II, I and III subunit L)
- CDC20 (cell division cycle 20)
- FAU (FAU ubiquitin like and ribosomal protein S30 fusion)
- BLVRB (biliverdin reductase B)
- RPL28 (ribosomal protein L28)
- SSR4 (signal sequence receptor subunit 4)
- CRYAB (crystallin alpha B)
- EEF1D (eukaryotic translation elongation factor 1 delta)
- COX4I1 (cytochrome c oxidase subunit 4I1)
- RPS15 (ribosomal protein S15)
- RPL41 (ribosomal protein L41)
- KRT18 (keratin 18)
- RNF181 (ring finger protein 181)

Decreased expression (14):
VPS39 GALNS STX18 EAPP DHCR24 FSTL1 TMEM138 ATP6V0C NCKAP1 SPARC RNF38 SLC1A4 FUCA1 FYCO1

Gene list: AE-21-BF25_0.01uM
Dose=0.01uM, (2S)-2-amino-4-phosphonobutanoic acid, mgluR8 Agonists;mgluR4 Agonists targeting GRM4, GRM8 (Novartis, 179394)
Link: https://pubchem.ncbi.nlm.nih.gov/compound/179394
